Gene list: Genes Up-Regulated In Expression In HSALR 20B Myotonic Dystrophy Mice Treated With ASO 190401 Vs WT Mice GSE38962
Species: Homo sapiens
Database: Enrichr library HDSigDB Human 2021
Study: GSE38962
Set type: gene signatures collected for Huntington's disease research
Resource: https://www.hdinhd.org/

Genes (87):
ELK4, ANKRD1, SLC23A3, ATF3, HSPA2, ARPP21, PRKCI, TIAM2, IFT70B, EVI2A, PER1, DUSP7, CNTNAP2, VMP1, GCA, MID1IP1, PLEKHF2, CACNA2D3, MYBPC1, TNFRSF21, RSPH1, TIMP1, SLK, H2AC7, ARMH4,
DYRK1B, EPN1, SLN, LGALS3, IFT70A, CHIC2, HTATIP2, MDGA1, GADD45A, H2AC8, SEMA3B, OR8D4, TSR2, PRKCZ, AP4B1, ZFP36L2, OSBPL10, NEU2, GLUL, KRT6B, TRIT1, PDLIM2, HR, SELENOI, METTL21EP,
PRPF40A, KRT6A, ALG2, HPN, CPNE2, ZNF23, LRP11, CDKN1A, PCDHB5, RIIAD1, CHRNG, AP2A1, SNX13, C2CD5, H2AC4, DMRTC1, CLEC4E, PTPRE, COL24A1, VLDLR, TRIM2, KRT6C, CRYBB1, NEK3, DMRTC1B,
KCNC4, CHIA, FOXO1, ATRIP, SLC25A33, MT3, UCHL1, SLC7A8, INSYN2B, LSG1, KCNK5, MYL4
